Gene list: CPC006 PL21 6H-BRD-K52075040-44.4
Species: Homo sapiens
Database: Enrichr library LINCS L1000 Chem Pert
Set type: genes differentially expressed after treatment with a drug or compound
Resource: https://clue.io/

Up-regulated or higher (122):
FBXL12, ATP6V0E1, TGM2, MAN2B1, ARIH1, CD55, BAZ2A, ATP6V1E1, NRP2, EPOR, KIAA0319, ISYNA1, PTK2B, SHB, ELOC, COQ8B, HEY1, EDA, EIF4B, PKP3, AP3B1, CASP1, ARSD, APOF, TBC1D1,
HNRNPA3, PIP4K2C, GAPDH, MIS18A, HSP90B1, GORASP2, ATN1, CYP51A1, ITSN1, ERLIN1, CCNA2, NPRL3, DRD2, ZNF586, CAPRIN1, GRM4, ASRGL1, ITGB4, GRID2, CDHR1, CDH3, CCR3, ELSPBP1, TJAP1, CDC14A,
ATXN10, OTOF, C5, CLDN7, H1-10, PGRMC1, ERG, MELK, WIPI1, CHD5, CENPN, RAC2, CEP104, COQ8A, DTL, SYNGR3, CORO1A, NR1H2, CDC42, PRPH, ABCC6, CYLD, CASKIN2, MARS1, HNF4G,
CASP6, STX1A, CENPQ, IGHM, ELF5, DKFZP434A062, PHGDH, DICER1, VWA7, OSM, SEC61A2, EDDM3A, APEH, PAX8, ADH5, FBXO9, CLEC4A, ANK1, DNTTIP2, CCDC25, NR0B1, ACO2, SMC1A, BBLN, IFNA2,
CARTPT, DOCK6, NR0B2, AAK1, GAD2, FDFT1, SNTB2, HSPH1, RETREG2, WASHC3, DMWD, AKAP8L, CCL25, AKAP13, ABR, ABCC8, SLC14A2, VHL, ALDH6A1, C2CD5, BTN3A3, CDK16

Down-regulated or lower (70):
ADAMTS7, ADGRE5, AKAP10, ANK2, ANO10, AP1M2, AQP1, ASIC2, ASS1, ATXN10, BBIP1, CALM1, CBFA2T2, CCDC40, CD320, CDK2, CDK5RAP3, CHMP6, CHN2, CNOT6, COBLL1, COG7, COPS7B, COPS8, CPNE6,
CR2, DNAJC9, DOC2B, DPP6, DSN1, DYNC1I1, ENPP4, EPB41L2, ESRRA, EXTL3, FBLN2, FLNB, GABRR2, GART, GJB3, GMNN, H2AC16, HCN2, HEMK1, HFE, HNRNPH2, HRH3, HTATSF1, IARS2, ITCH,
JPT2, KIT, LPGAT1, NALF2, NCK2, NRAS, NRF1, NTRK2, OPLAH, PLEKHH3, PPIL2, PRKACA, RGS10, SMNDC1, UBE3C, URI1, XBP1, YRDC, ZNF451, ZNF862
